Organism: Homo sapiens
Source: Harmonizome dataset LINCS L1000 CMAP Signatures of Differentially Expressed Genes for Small Molecules
Set type: small molecule perturbation
Association: gene-small molecule associations by differential expression of gene following small molecule perturbation
Measurement: gene expression by L1000 assay

Increased expression (43):
LMO2, MAGEA6, PARP12, NDRG2, CXADR, NRN1, TNFAIP3, SOX4, GPRC5A, TRD, SNHG32, AQP3, PI3, BRD4, TAP1, BRD2, CXCL8, TPM1, RBP1, MAGEA3, SIK1, CSRP1, MYL9, SGK1, KRT17,
KLF10, KLF4, TNFAIP6, 1060P11.3, FABP4, STOM, KCNK1, H2AC25, DAXX, SPARCL1, COBL, SLC22A5, FAM107A, BASP1, CPS1, TEX10, PMEPA1, IGFBP3

Decreased expression (54):
ABR, ALCAM, ALDH2, BAG3, BZW2, CALD1, CD200, CD81, CDC45, CHMP6, CIRBP, CNN3, COL6A1, CTBP1, CX3CL1, DCXR, DPYSL2, EGR3, EIF5A, FASN, FHOD3, GINS2, GMNN, GPC1, HSPA1A,
JCHAIN, KCTD5, LIPA, LMNB1, LRPAP1, MAD2L1, MAN1A1, MEIS2, MRPL12, MTA1, MYBL2, NID1, NPDC1, NRP1, PCLAF, PFKL, PTK2, RAD51AP1, RAI14, RRM2, SERPINE1, SLBP, SLC2A4RG, TGFBR2, THBS1,
TYMS, VCAM1, XIST, ZFP36L1

Gene list: BRD-K08714182_SERICETIN DIMETHYL ETHER_PC3_24.0_h_10.0_um
